Silenced gene: UBE2I
Species: Homo sapiens
Database: CM4AI KOLF21J CRISPRi Gene Perturbation Atlas, Harmonizome

Up-regulated genes (243):
ABCB11, ABI3, ACP4, ACR, ACTL8, ACTR3C, ADAM20, ADAMTSL2, ALDH8A1, ALOX15, AMN, ANXA2R, AQP7, ARCN1, ARNT, ARR3, ARRDC4, ASB12, ASCL5, ATXN1, AVPR1A, B3GNT2, BCL11A, BSX, C16orf78,
C9, C9orf57, CABCOCO1, CACNA1S, CAMK2N2, CAPS, CASQ1, CBFA2T3, CCDC13, CCDC163, CCL5, CD101, CD164L2, CD2AP, CD8A, CDSN, CEBPE, CELA1, CFAP126, CFAP97D2, CGB7, CHADL, CHAF1B, CHCT1, CIROZ,
CLDN16, CLDN5, COL6A5, COPZ2, CSF1R, CTRB1, CXorf58, DBH, DCHS1, DDX43, DENND6B, DIP2C, DLK1, DNAJC22, DNASE2B, DRC7, DUSP1, EDN1, ENTHD1, EPHA3, EPN3, ERFE, ERICH4, ERMN, ERVFRD-1,
ERVV-2, ESR1, ETV2, F10, F13A1, FABP12, FAM153A, FAM9B, FANCE, FCER2, FCMR, FGF9, FGL2, FIBIN, FMO2, FNDC1, FRMPD1, FXYD2, GALK2, GATA3, GDPD3, GID4, GNAT3, GOLGA6L7, GPN3,
GRK2, GSTA1, H2BC8, HCRTR2, HLA-DOB, HLA-G, HLF, HORMAD1, HRCT1, HTR4, IL2RB, IL40, IRX3, IRX4, ITGA8, ITIH6, KCNA7, KCNAB3, KCNJ8, KIF26B, KIRREL2, KLK15, KLK5, LCMT2, LCN15,
LDHAL6A, LGSN, LHX5, LOXL4, LRRC38, LYNX1, MAG, MAP3K6, MAS1, MATCAP2, METTL14, METTL26, MEX3C, MIA, MILR1, MKNK2, MOBP, MORN2, MS4A15, MYH2, MYO1G, NCF2, NFILZ, NLRP7, NOD2,
NOTO, NOX1, NUPR1, NYX, OC90, OOSP3, OR14A2, OR51G2, OR52N5, OR56A1, OR56A5, OR9Q1, P2RY6, PAPOLB, PAX3, PCSK5, PDE6C, PIGZ, PKD2L1, PKP1, POLR2A, POU4F3, PRDM12, PRM1, PRODH,
PRSS36, PRSS41, PSG11, PSKH2, PUS3, RAPSN, RAX2, RBBP8NL, RHCG, RNASEL, RNF112, S100B, SDSL, SERPINB2, SH3TC1, SIM2, SLC1A6, SLC22A24, SLC26A1, SLC30A10, SLC47A1, SLC6A1, SMIM45, SNAPC1, SNRPA,
SOX1, SPATA9, SPON2, SRL, STXBP4, TBCE, TBX6, TCF23, TEKT5, TENT4B, TEX11, TEX261, TGM6, TGM7, THBS4, THEM6, TIMM22, TMEM176A, TMEM184A, TMEM191B, TMIE, TMPPE, TMPRSS11E, TMPRSS11F, TNIP3,
TNN, TRPM2, TSKS, TTC24, TTC29, TYR, UBD, UGT1A8, USH1G, UTS2B, VSTM2A, WNT9B, ZAN, ZEB2, ZMYND10, ZNF260, ZNF341, ZNF534
